Organism: Homo sapiens
Source: Enrichr library RNAseq Automatic GEO Signatures Human
Set type: genes differentially expressed between conditions of a GEO RNA-seq study

Up-regulated or higher (250):
ABCB1, ABHD16A, ADAM17, ADAMTS16, ADM2, AKR1C1, ALKBH3, ANKRD1, ANKRD33B, ARHGAP20, ARID3B, ARL5B, ARRDC3, ASNS, ATF3, ATF4, ATF6, ATG2B, ATP6V0A1, BMP6, BSN, BTN2A1, BUD31, C19orf48P, C9orf72,
CASP9, CCDC174, CCK, CCL20, CCN2, CCND2, CCPG1, CD274, CDC42EP3, CDKN1A, CEBPG, CEP120, CHAC1, CHMP4C, CIDECP1, CLGN, CLUHP4, CNNM4, CREB5, CRY2, CSRP1, CSTA, CT476828.20, CXCL3, CXCL8,
DAAM1, DACT1, DDIT3, DNAJC6, DPF3, DUSP16, DUSP5, DUSP8, DUX4L19, DUX4L26, EGR4, ELL2, ELOVL7, ERN1, ETV4, EXT1, FAM219B, FAM241B, FAM24B, FAM53C, FOSL2, FOXB1, FRG2B, FRRS1, FYN,
FZD5, GADD45A, GAN, GARS1, GATAD1, GBA2, GCH1, GOLGA2P10, GOLGA2P7, GOT1, GPCPD1, GPHRB, GPR50, HBEGF, HECA, HERPUD1, HINT3, HIVEP2, HMOX1, HRK, HS3ST3B1, HSPA5, HYCC2, IGFN1, IL1RAP,
IRAK2, ITPKC, JOSD1, KIF13B, KLF5, KLHL28, KLHL29, KRABD4, KRTAP2-3, LACC1, LAMP3, LEF1, LIPH, LMO2, LMO4, LONRF1, LRATD2, LRRC57, MAFF, MAP1LC3B, MARS1, MAX, MCTP1, MED10, MED8,
MMP1, MMP3, MORC4, MORN4, MRPS31P5, MTHFD2, MTMR3, MXD1, MYCT1, MYLIP, N4BP3, NABP1, NAGK, NAP1L5, NAT9, NBR1, NFIL3, NIBAN1, NOAZFP, NPL, OSGIN1, PCID2, PDRG1, PELI1, PITHD1,
PJA1, PLEKHM3, PMAIP1, PPCDC, PPP1R15A, PPP1R15B, PRDM16, PRKAB2, PRKAG1, PSAT1, PSMC3IP, PTGS2, PTHLH, RAB30, RAB33B, RAB39B, RAB6D, RAPH1, RASSF1, RFPL4A, RFTN1, RGS2, RIMS4, RMDN3, RNF216P1,
RNF24, ROCK1P1, RSAD1, RUBCN, SAMD4A, SARS1, SEPHS2, SERTAD1, SESN2, SESN3, SGTB, SH3BGRL2, SLAMF7, SLC1A4, SLC25A38, SLC7A1, SLC7A11, SLFN5, SMG9, SMOX, SMPD1, SPIN3, SPRR2D, SPSB4, SPX,
SRF, SRXN1, STK40, STX11, SUPT7L, TCTA, TES, TGFA, TIMM44, TJAP1, TLCD2, TLCD5, TMEM106A, TMEM198, TMEM79, TNFRSF10B, TRIB3, TRIM36, TSC22D2, TUBE1, TUFT1, TXNL4B, UBE2D4, UBE2Q2P2, UPP1,
USP53, WARS1, XBP1, YOD1, ZBTB21, ZBTB39, ZBTB43, ZC3H8, ZFAND3, ZNF10, ZNF266, ZNF274, ZNF391, ZNF496, ZNF503, ZNF529, ZNF550, ZNF568, ZNF571, ZNF582, ZNF674, ZNF697, ZNF699, ZSWIM6, ZXDA

Down-regulated or lower (250):
ABCD1, ACACA, ACAT2, ADAMTS15, ADGRL3, AGR2, AGRN, AL513122.2, AMACR, ANP32A, ANXA2, ANXA6, ARF6, ARHGEF39, ARID5B, ARL4C, ARRB1, AS3MT, ASPNAT, ATP9A, AURKA, B3GALT6, B3GNT7, B3GNT9, B4GALNT4,
BAHCC1, BASP1, BCAS1, BHLHE41, BMP5, BRINP3, CACNA1G, CBLN2, CCDC85C, CCNB1, CD24, CDC20, CDH1, CDH10, CDK2AP1, CDKN2C, CGN, CHD3, CKAP4, CMBL, COL11A1, COL18A1, COL1A1, COL3A1, COL5A2,
CP, CRIP2, CSPG4, CTDSP1, CTSV, CXXC5, CYB5B, DACH1, DBI, DBN1, DBNDD1, DDR1, DEPTOR, DHCR7, DMD, EEPD1, EFR3B, EHBP1L1, EID3, ELFN1, ELFN2, EPHA7, ERGIC1, ESRP2, FAAP100,
FADS2, FAM114A1, FAM117B, FASN, FDFT1, FOXA2, FURIN, FZD2, GCSH, GLI1, GPR161, GPRC5B, GPRIN2, GRIK2, GRIN2D, GTF2IP1, GTF2IP4, HAPLN3, HFE, HOXB5, HOXB6, HOXB8, HOXC10, HOXC12, HPS3,
HR, ID1, ID3, INAVA, JAG2, JUP, KANK2, KCNB1, KIF20A, KLHL13, KLHL14, LAMA5, LAMB2, LDLR, LFNG, LGR4, LIPA, LIX1L, LMNB1, LOXL2, LRFN5, LRP5, LRP8, LRRC3, LSS,
LTBP1, MAMSTR, MAPK8IP2, MARCKSL1, MATCAP2, MATN3, MCAM, MEX3A, MGAT3, MIR1915HG, MMP14, MRI1, MSMO1, MT-CO3, MXRA5, NACC2, NEBL, NES, NEU4, NFIX, NGEF, NINJ2, NOG, NR2F1, NR2F2,
NR5A2, NREP, NT5DC2, NTN1, OLFML2A, OSBPL10, OTUB2, PADI1, PADI2, PCDH18, PCDH7, PCDH9, PCOLCE2, PCYT2, PDE4A, PDE4B, PDGFB, PEDS1-UBE2V1, PERP, PHF23, PLCH2, PLK1, PLXND1, POFUT4, PRAME,
PRMT1, PROC, PSRC1, PTMA, RARG, RASA3, RBM3, RHOBTB1, RIPK4, RP11-673C5.1, S100A4, SACK1D, SALL2, SAMD1, SAMD11, SAPCD2, SCD, SCNN1B, SCNN1G, SDC1, SDK1, SEMA3A, SEMA3C, SEPTIN5, SHISA3,
SLC16A2, SLC25A10, SLC29A1, SLC2A12, SLC2A6, SLC4A11, SLC4A8, SLC6A6, SMAD3, SMAD6, SMIM14, SORBS2, SOX4, SOX9, SPRY1, SUCLG2, SUMO3, SYNPO, TACC3, TAGLN2, TBCD, TCFL5, TENM3, TFAP2A, TFAP2C,
THRA, THY1, TM4SF1, TMEM26, TMSB4X, TOX3, TP53I11, TRERF1, TRIB2, TSPAN13, TTYH3, TUBA4A, TUBB, TUBB3, TUBB4B, UBE2E3, UNC5C, VWA1, WNT5B, WNT7B, WWTR1, ZMIZ1, ZMYM3, ZNF608, ZNF618

Gene list: Fisetin Endoplasmic Reticulum Stress-Dependent GSE117189 1
Study: GSE117189
